Gene list: CPC001 VCAP 24H-ly-165,163-10.0
Species: Homo sapiens
Database: Enrichr library LINCS L1000 Chem Pert
Set type: genes differentially expressed after treatment with a drug or compound
Resource: https://clue.io/

Up-regulated or higher (5):
- BABAM2 (BRISC and BRCA1 A complex member 2)
- CD7 (CD7 molecule)
- EHD1 (EH domain containing 1)
- FBP2 (fructose-bisphosphatase 2)
- ZWINT (ZW10 interacting kinetochore protein)

Down-regulated or lower (6):
BBIP1 NRXN2 CUL9 PUS7L MTCL1 APOA1
